Gene set: CPC009 HEPG2 6H-BRD-A11087911-10.0
Species: Homo sapiens
Database: Enrichr library LINCS L1000 Chem Pert
Set type: genes differentially expressed after treatment with a drug or compound
Resource: https://clue.io/

Up-regulated or higher (74):
PDGFRL, KDM4A, WNT7A, CDK17, AUP1, UTP14A, PPIA, PARP2, KCNH6, HTR5A, PTPN22, IVD, FKBP1A, ITGB5, EN1, ZNF91, ABI2, WASHC3, SMC3, CHRNA2, DLGAP1, GGA2, HDAC6, ATP6V0A2, CA4,
TCF12, ZNF862, KAZN, ARHGAP33, WWOX, FPGS, JUN, AKR1B1, NR0B1, CCDC91, TM9SF1, EI24, NQO2, NCOA3, THG1L, AHCYL2, ODR4, RFC5, DPH5, ANXA2P1, ARHGAP35, ZSCAN2, P4HA2, VAMP2, COL18A1,
HNRNPA3, PTK2B, ARID1A, EDEM3, SYNGR3, CDC14A, CXCL9, AICDA, AGAP2, CCND2, TAFAZZIN, PPFIBP2, KCND3, MEAK7, ZNF443, IFI44L, CDC45, GJB3, ASB4, ELK4, IL13RA1, MAGOHB, ITGA10, KIF18B

Down-regulated or lower (39):
- ACTL7A (actin like 7A)
- ADAMTS8 (ADAM metallopeptidase with thrombospondin type 1 motif 8)
- AP2S1 (adaptor related protein complex 2 subunit sigma 1)
- APEH (acylaminoacyl-peptide hydrolase)
- ARHGEF7 (Rho guanine nucleotide exchange factor 7)
- ARTN (artemin)
- ASS1 (argininosuccinate synthase 1)
- BAIAP2 (BAR/IMD domain containing adaptor protein 2)
- CD164 (CD164 molecule)
- CFAP410 (cilia and flagella associated protein 410)
- CNDP2 (carnosine dipeptidase 2)
- CYP1A1 (cytochrome P450 family 1 subfamily A member 1)
- DNTTIP2 (deoxynucleotidyltransferase terminal interacting protein 2)
- DPYSL4 (dihydropyrimidinase like 4)
- DRD1 (dopamine receptor D1)
- EBP (EBP cholestenol delta-isomerase)
- EIF4B (eukaryotic translation initiation factor 4B)
- ERG (ETS transcription factor ERG)
- FUT9 (fucosyltransferase 9)
- GH1 (growth hormone 1)
- GM2A (ganglioside GM2 activator)
- GNPDA1 (glucosamine-6-phosphate deaminase 1)
- GPATCH1 (G-patch domain containing 1)
- HLA-DRA (major histocompatibility complex, class II, DR alpha)
- HOOK1 (hook microtubule tethering protein 1)
- IPO7 (importin 7)
- KAZN (kazrin, periplakin interacting protein)
- KIF17 (kinesin family member 17)
- LDHC (lactate dehydrogenase C)
- LOC1720
- NMT1 (N-myristoyltransferase 1)
- PRSS23 (serine protease 23)
- PSMD10 (proteasome 26S subunit, non-ATPase 10)
- SATB1 (SATB homeobox 1)
- SFN (stratifin)
- SPAG1 (sperm associated antigen 1)
- SPAG7 (sperm associated antigen 7)
- TGFB1 (transforming growth factor beta 1)
- TOP2A (DNA topoisomerase II alpha)
